# PPARA_Deficiency_GDS2934_632_mouse_Small intestine

Organism: Mus musculus (genes given as human orthologs)
Source: Harmonizome dataset GEO Signatures of Differentially Expressed Genes for Gene Perturbations
Set type: gene perturbation
Association: gene-gene associations by differential expression of gene A following perturbation of gene B
Measurement: gene expression by microarray

Increased expression (230):
DCX LHCGR TCIRG1 DUSP3 GDPD5 CACNB2 GABRA6 CHRNA3 DERL2 CDPF1 ANG RASL10A DOHH IFI44 IGF2BP3 DENND2B GC COMT EPX PDLIM2 ZFAND2A PPFIBP2 PFKFB1 EPHB6 EDN2
OGFRL1 PI16 TFF1 GKN2 DPM1 SLC52A3 FAP RAMP1 PHLDB2 RAB2B CLTA P4HB ATP5F1B ASCL1 NSMCE4A EXT1 STEAP4 NPC1 QKI BABAM2 CYB5R1 OASL DIO1 SLC34A2 MGAT4C
IGHMBP2 NSDHL IGF2BP1 LAMA3 NUDT5 MUC5AC XPC TMEM150B ARRB1 ARRDC4 ST6GALNAC1 ANXA10 SLC25A5 XRCC4 NIT1 PMFBP1 BAIAP2L1 DCXR KRT7 UCHL1 CASP4 TMEM229B ITPR1 STRC SULT1C2
RBM38 GLDC RPS27A TAF1C NFE2 NCKAP1 TAMM41 USP18 PGC CASQ1 APOD CACNA1C SLC35B3 INO80E CXCL10 COPB2 TXNRD2 SERPINA3 BCKDHA UTP11 CLDN4 GLYCTK APC2 CRLF2 RALGDS
JMJD1C MRPL11 RHOD CHKA TMEM140 PRDX6 ZFYVE16 MUC13 HSD17B2 IL18 ILF3 CYP21A2 SLC37A4 PMP22 SERPINE2 BBX TFF2 COL5A3 SERHL2 DNASE2 MPP1 FTSJ1 ECT2 SELENOM KLHL22
HS1BP3 UNC45A PAX8 HBEGF LIN37 SLC25A36 HMX2 UBE2V1 CENPT NAT8B DCAF5 GSTM1 SELL SCML4 TDRD1 ZFP90 LBR ANAPC7 THBS4 TPRN PROKR1 DAO MAP3K6 IFIT1B BMP7
SPTSSB TMEM192 CPEB2 NEK3 NUDC GPC4 PFKFB3 ERAP1 SAP30BP SIMC1 JUN SLC60A1 GNPDA1 RSAD2 CEP89 NKAIN4 RGS17 GKN1 SLC15A2 MYZAP TMEM11 BMAL1 IFIT2 BNIP2 TREX2
INTS11 MCCC1 IFRD1 GRPEL2 GCK SERTAD1 SLC22A1 SLC39A11 MST1R LRP4 MSL1 NPL TM4SF20 CRIP3 ACOT9 TUFT1 H2BC5 RGS4 OR51B2 ATF3 CTSE IL38 SLC71A2 BSN IFIT3
SDCBP2 NPFF FOXQ1 ADAT2 PTRH1 RDH16 TAX1BP1 FGF19 TBX5 ISL1 BLNK ELF3 MRPL52 PIGO STAT5B NDUFA2 MYO5B PAF1 PCBP1 TMCC3 DNAH1 BCL2L15 POLR2B DDIT3 ST8SIA2
DRG1 WASF1 PYGO2 RARA MICAL1

Decreased expression (248):
ABHD6 ACAD11 ACADVL ACOT8 ACTA2 ACTG2 ADGRD1 ADIPOQ AHI1 AKR1B10 ALDH3A2 ALOX12B ALOX5AP ANO1 AQP3 AQP7 ARHGAP1 BBOX1 BCAM BCAS3 BNIP3 C1S C2CD2L CA1 CA4
CACNG7 CCL11 CCNE1 CD302 CD3D CD3G CD48 CD53 CDH23 CDH5 CDH8 CEL CELA1 CELA2A CELA3B CIT CLK4 CMC4 CNN2 CNOT6 COL6A2 CPB1 CPT1A CPXM1 CRYGD
CSRP1 CST7 CTRB2 CXADR CYP2C9 DBP DCAF8 DCP1A DECR2 DEF8 DHRS4 DLC1 DNAJC11 ECI1 ECI2 EGLN3 EPHX1 ERBB4 ETHE1 FAM110A FAM169A FAM3C FANK1 FASN FERMT3
FGD4 FMO5 FNDC4 G6PD GABRA1 GABRR1 GALNTL5 GATA4 GATAD2A GBA2 GHITM GLO1 GLUL GOLIM4 GOT1 GPX2 GSDMC GSTM4 H3C15 HADHA HADHB HAUS4 HCK HLTF HMGCS2
HMGN1 HOXA5 HOXA7 HSD17B11 HSD17B3 HSD17B4 IDO1 IFNGR2 IGF2R IKZF2 ISLR IYD JPH1 KCNC3 KCNE5 KCNS1 KCTD12 KIF3C KLF9 KRT4 LAMB3 LCP1 LDLRAP1 LGR6 LIPT2
LPIN1 LPL LRRC14 LSP1 MAP3K2 ME1 MED23 MET METTL17 MIA2 MIEN1 MIF MKNK1 MLPH MPO MSR1 MYLIP NDEL1 NIPSNAP2 NMU NR1D1 NR1D2 NR4A3 NR5A2 NT5E
NUP160 NVL OGN OPN1SW OSBPL1A PACRG PALLD PANK3 PAQR7 PAX9 PCK2 PDK4 PELI2 PEX11A PGM1 PLCG1 PMM1 PNLIP PNLIPRP1 PNLIPRP2 POLR3D POR PPARA PPME1 PRKCI
PRKD1 PRPSAP1 PSMA7 PXMP4 PYGL RAB30 RAC2 RAPGEF3 RBL2 RBPMS RECK RETSAT RHBDL3 RIOK1 RNASE1 RNF123 RORA RORB RPL11 RPL15 RPL26 RYR3 SBDS SCARB1 SCARB2
SCD SEMA4G SIAE SLC13A2 SLC20A1 SLC22A5 SLC24A3 SLC25A20 SLC27A2 SLC2A5 SLC47A1 SLC4A10 SLFN12L SOCS3 SOD1 SOX21 SOX4 SPG11 ST3GAL4 ST6GALNAC5 STING1 STK11IP SULF2 SUSD2 SYT2
TAF6 TBCA TEF TFAP2A TGIF2 THBD THRSP TM6SF1 TMED6 TMEM101 TMEM45B TMPRSS2 TNFRSF21 TNKS2 TRAK1 TRIO TSEN34 UBD USP2 USP9Y WDR33 ZNF521 ZNF706

Study: GDS2934
Link: http://www.ncbi.nlm.nih.gov/geo/query/acc.cgi?acc=GDS2934
